# Azithromycin (hydrate)_NCI-H661

Organism: Homo sapiens
Source: Harmonizome dataset Tahoe Therapeutics Tahoe 100M Perturbation Atlas
Set type: drug perturbation
Association: gene-drug perturbation associations by differential expression of gene following drug perturbation
Measurement: gene expression by RNA-seq

Azithromycin (hydrate) perturbation in NCI-H661 cell line (Tahoe Therapeutics)

Increased expression (100):
UACA ERBB4 COL11A1 CADM2 NTM TOP2A DSCAM RBMS3 ZC3HAV1 TTC28 CTNNA3 PARD3B PCDH9 PCLO RALGAPA1 ZMYM2 ATXN2 WWOX SEMA3C GSE1 ROBO2 ENO1 RB1CC1 B2M SEMA3A
RIGI MCL1 ADGRL2 SAMD4A MEF2C PDE4D HECTD4 CDH19 SOS1 SSH2 FOXP2 LRRC4C INTS6 NUCKS1 CSNK1A1 PRELID2 VPS13B SIPA1L1 GREB1L ATRX GBE1 RPS12 ANK2 NR2F1 NFAT5
SIRT2 CHD1 TENM3 PITPNC1 RBM20 ASH1L RIMS2 ERBIN NR6A1 EP300 NAP1L1 HIVEP2 SRPK2 MACF1 SET NXN PCMTD1 RPS3 ARID1B EGFR IMMP2L ATAD2 KDM6A PUM2 RCOR1
USP53 RSL1D1 ADGRV1 PSD3 UBC PCDH7 APLP2 SLC44A5 DHRSX CD55 CDC42BPA PLCB4 SIPA1L3 REST PRRC2C STAT1 NEBL NFKBIA BIRC3 CTNND1 RSRC1 MIER1 ATF7IP CSRNP3 ASAP1

Decreased expression (100):
PEG10, HSPD1, VIM, THBS1, ZFAND3, TMSB4X, HSP90AA1, HSPA5, ACTG1, ZNF292, HNRNPA2B1, ZEB2, PABPC1, RPS16, SLC5A3, EMP1, CDH10, YBX1, FBL, HDAC9, HSP90B1, POLR2A, IGF1R, ANXA2, MTF2,
SERBP1, HNRNPL, SORBS2, COL5A2, MRPS30, MYO10, TFRC, FAM171B, CLTC, SEMA3D, RAI1, PGAP1, RERE, RFPL4B, USP3, MYL12B, GPC3, FUBP1, EIF1, MATR3, YES1, TBL1XR1, MKLN1, GULP1, SPIDR,
KPNB1, PPP1R12A, VGLL3, RDX, RPL12, ZBTB35, RHEB, ENAH, SLC38A2, RPL5, TMEM123, MAP1LC3B, GARS1, WDR43, RPLP0, PPM1B, RPL35A, CELF1, CDC73, ELF2, CCT8, PSMD14, ACTN4, SF3B1, EIF3H,
CDC50A, ARHGAP15, RPL19, UBE2D3, NPR2, PDIA3, CBX3, TWSG1, UPP1, DST, RPL6, ADAM9, ATG5, BAZ2A, LOC112694756, HSPH1, TRPS1, MRPS6, SRP54, RPS13, PTPN12, RPL4, PAICS, TSC22D2, PRPF8
